Gene set: CPC002 HA1E 6H-medrysone-10.0
Species: Homo sapiens
Database: Enrichr library LINCS L1000 Chem Pert
Set type: genes differentially expressed after treatment with a drug or compound
Resource: https://clue.io/

Up-regulated or higher (51):
AASS, ABCB6, ADRA1A, ARL6IP1, BMAL1, C6orf47, CD320, CR2, CYP1A2, DSP, EHD2, EID1, ELK4, EPS15, EPS8, EPS8L2, FLJ42627, GTF3A, HERPUD1, HNRNPH2, IDUA, IFT122, IL16, IL17RC, INSL3,
ITSN1, KATNA1, KDELR2, KDM4C, LIMCH1, MAN2B1, MARS1, NPEPL1, NR3C1, NR3C2, PKLR, PLEKHH3, PMP22, PRAF2, REEP4, RETSAT, RNF34, RPA1, RREB1, SOX11, STK39, TBC1D1, TMEM131L, TRIM13, WNT7A,
WSB2

Down-regulated or lower (69):
- AKR1C1 (aldo-keto reductase family 1 member C1)
- COL5A3 (collagen type V alpha 3 chain)
- DIDO1 (death inducer-obliterator 1)
- DDR2 (discoidin domain receptor tyrosine kinase 2)
- ZNF79 (zinc finger protein 79)
- ADCY2 (adenylate cyclase 2)
- CCDC91 (coiled-coil domain containing 91)
- DHRS2 (dehydrogenase/reductase 2)
- CBFA2T2 (CBFA2/RUNX1 partner transcriptional co-repressor 2)
- ARHGAP25 (Rho GTPase activating protein 25)
- CPS1 (carbamoyl-phosphate synthase 1)
- WDR26 (WD repeat domain 26)
- FBLN1 (fibulin 1)
- ATP9A (ATPase phospholipid transporting 9A)
- CD7 (CD7 molecule)
- CDK1 (cyclin dependent kinase 1)
- COCH (cochlin)
- ID2 (inhibitor of DNA binding 2)
- NALF2 (NALCN channel auxiliary factor 2)
- CYP2A6 (cytochrome P450 family 2 subfamily A member 6)
- C1orf54 (chromosome 1 open reading frame 54)
- SRCAP (Snf2 related CREBBP activator protein)
- DPF2 (double PHD fingers 2)
- IL22RA1 (interleukin 22 receptor subunit alpha 1)
- TMEM164 (transmembrane protein 164)
- COL4A3 (collagen type IV alpha 3 chain)
- BEX4 (brain expressed X-linked 4)
- DLEC1 (DLEC1 cilia and flagella associated protein)
- CALCB (calcitonin related polypeptide beta)
- IGFBP1 (insulin like growth factor binding protein 1)
- CNPY2 (canopy FGF signaling regulator 2)
- PYGO1 (pygopus family PHD finger 1)
- AGXT (alanine--glyoxylate aminotransferase)
- RMC1 (regulator of MON1-CCZ1)
- AGK (acylglycerol kinase)
- BCL2A1 (BCL2 related protein A1)
- IL1R1 (interleukin 1 receptor type 1)
- HCG4 (HLA complex group 4)
- NUBP2 (NUBP iron-sulfur cluster assembly factor 2, cytosolic)
- FUBP1 (far upstream element binding protein 1)
- BABAM2 (BRISC and BRCA1 A complex member 2)
- GYS1 (glycogen synthase 1)
- NFATC4 (nuclear factor of activated T cells 4)
- ASMT (acetylserotonin O-methyltransferase)
- ABCA5 (ATP binding cassette subfamily A member 5)
- DCHS2 (dachsous cadherin-related 2)
- ATP5PF (ATP synthase peripheral stalk subunit F6)
- LHFPL6 (LHFPL tetraspan subfamily member 6)
- PIGF (phosphatidylinositol glycan anchor biosynthesis class F)
- VIPAS39 (VPS33B interacting protein, apical-basolateral polarity regulator, spe-39 homolog)
- BBS7 (Bardet-Biedl syndrome 7)
- ANK2 (ankyrin 2)
- SLC37A4 (solute carrier family 37 member 4)
- PSME1 (proteasome activator subunit 1)
- RALGDS (ral guanine nucleotide dissociation stimulator)
- FAM163A (family with sequence similarity 163 member A)
- SLC1A1 (solute carrier family 1 member 1)
- BTF3P11 (basic transcription factor 3 pseudogene 11)
- CSNK2A1 (casein kinase 2 alpha 1)
- ARID1A (AT-rich interaction domain 1A)
- APEH (acylaminoacyl-peptide hydrolase)
- CYSLTR2 (cysteinyl leukotriene receptor 2)
- APOE (apolipoprotein E)
- AFF1 (ALF transcription elongation factor 1)
- CPS1-IT1 (CPS1 intronic transcript 1)
- CTRB2 (chymotrypsinogen B2)
- DDX19A (DEAD-box helicase 19A)
- GATA3 (GATA binding protein 3)
- C1orf21 (chromosome 1 open reading frame 21)
